Genes Up-Regulated In OPCs Of zQ175DN Vs WT PMID32681824
Mus musculus, Enrichr library HDSigDB Mouse 2021

Study: PMID:32681824
Set type: gene signatures collected for Huntington's disease research
Resource: https://www.hdinhd.org/

Genes (46):
- Ank3 (ankyrin 3, epithelial)
- Arid1b (AT-rich interaction domain 1B)
- Auts2 (autism susceptibility candidate 2)
- Cacna1c (calcium channel, voltage-dependent, L type, alpha 1C subunit)
- Caln1 (calneuron 1)
- Cntnap2 (contactin associated protein-like 2)
- Csmd2 (CUB and Sushi multiple domains 2)
- Dab1 (disabled 1)
- Dnm3 (dynamin 3)
- Epha6 (Eph receptor A6)
- Erc2 (ELKS/RAB6-interacting/CAST family member 2)
- Frmd5 (FERM domain containing 5)
- Frmpd4 (FERM and PDZ domain containing 4)
- Gabrb3 (GABRB3, gamma-aminobutyric acid type A receptor subunit beta 3)
- Galntl6 (UDP-N-acetyl-alpha-D-galactosamine:polypeptide N-acetylgalactosaminyltransferase-like 6)
- Grin2b (glutamate receptor, ionotropic, NMDA2B (epsilon 2))
- Grip1 (glutamate receptor interacting protein 1)
- Grm7 (glutamate receptor, metabotropic 7)
- Hs6st3 (heparan sulfate 6-O-sulfotransferase 3)
- Kcnd3 (potassium voltage-gated channel, Shal-related family, member 3)
- Kcnip4 (Kv channel interacting protein 4)
- Kcnq5 (potassium voltage-gated channel, subfamily Q, member 5)
- Kirrel3 (kirre like nephrin family adhesion molecule 3)
- Lingo2 (leucine rich repeat and Ig domain containing 2)
- Lrrtm4 (leucine rich repeat transmembrane neuronal 4)
- Mbp (myelin basic protein)
- Meis2 (Meis homeobox 2)
- Mpped2 (metallophosphoesterase domain containing 2)
- mt-Atp6 (ATP synthase 6, mitochondrial)
- mt-Co2 (cytochrome c oxidase II, mitochondrial)
- Myt1l (myelin transcription factor 1-like)
- Nav2 (neuron navigator 2)
- Nkain2 (Na+/K+ transporting ATPase interacting 2)
- Nrg1 (neuregulin 1)
- Ntm (neurotrimin)
- Phactr1 (phosphatase and actin regulator 1)
- Ptprd (protein tyrosine phosphatase receptor type D)
- Rbfox1 (RNA binding protein, fox-1 homolog (C. elegans) 1)
- Robo1 (roundabout guidance receptor 1)
- Robo2 (roundabout guidance receptor 2)
- Ryr3 (ryanodine receptor 3)
- Slc24a2 (solute carrier family 24 (sodium/potassium/calcium exchanger), member 2)
- Slit3 (slit guidance ligand 3)
- Syt1 (synaptotagmin I)
- Tenm2 (teneurin transmembrane protein 2)
- Tshz2 (teashirt zinc finger family member 2)
